CPC008 A375 6H-BRD-K53780220-10.0
Homo sapiens, Enrichr library LINCS L1000 Chem Pert

Set type: genes differentially expressed after treatment with a drug or compound
Resource: https://clue.io/

Up-regulated or higher (127):
- GLP2R (glucagon like peptide 2 receptor)
- ST3GAL6 (ST3 beta-galactoside alpha-2,3-sialyltransferase 6)
- CDC27 (cell division cycle 27)
- ATOSB (atos homolog B)
- CCDC59 (coiled-coil domain containing 59)
- KRT4 (keratin 4)
- CNPPD1 (cyclin Pas1/PHO80 domain containing 1)
- PMM2 (phosphomannomutase 2)
- LILRB3 (leukocyte immunoglobulin like receptor B3)
- PRCP (prolylcarboxypeptidase)
- PNLIPRP2 (pancreatic lipase related protein 2 (gene/pseudogene))
- ITGB3 (integrin subunit beta 3)
- KBTBD11 (kelch repeat and BTB domain containing 11)
- FAM149B1 (family with sequence similarity 149 member B1)
- DOCK9 (dedicator of cytokinesis 9)
- EPS8 (EGFR pathway substrate 8, signaling adaptor)
- FOXM1 (forkhead box M1)
- CCND2 (cyclin D2)
- EEF1D (eukaryotic translation elongation factor 1 delta)
- CCR1 (C-C motif chemokine receptor 1)
- MLN (motilin)
- DYNC1LI2 (dynein cytoplasmic 1 light intermediate chain 2)
- CALU (calumenin)
- RARB (retinoic acid receptor beta)
- ITM2B (integral membrane protein 2B)
- GPRASP3 (G protein-coupled receptor associated sorting protein family member 3)
- DCAF11 (DDB1 and CUL4 associated factor 11)
- GPATCH8 (G-patch domain containing 8)
- TAF1A (TATA-box binding protein associated factor, RNA polymerase I subunit A)
- PHKB (phosphorylase kinase regulatory subunit beta)
- PRPF18 (pre-mRNA processing factor 18)
- C11orf71 (chromosome 11 open reading frame 71)
- PSMG1 (proteasome assembly chaperone 1)
- KCNK15 (potassium two pore domain channel subfamily K member 15)
- ADH5 (alcohol dehydrogenase 5 (class III), chi polypeptide)
- KIF18B (kinesin family member 18B)
- MYCBP (MYC binding protein)
- FBXL12 (F-box and leucine rich repeat protein 12)
- CAPRIN1 (cell cycle associated protein 1)
- ERG28 (ergosterol biosynthesis 28 homolog)
- DPT (dermatopontin)
- CARMIL1 (capping protein regulator and myosin 1 linker 1)
- EIF1AX (eukaryotic translation initiation factor 1A X-linked)
- REEP5 (receptor accessory protein 5)
- SMNDC1 (survival motor neuron domain containing 1)
- GTF2E2 (general transcription factor IIE subunit 2)
- PMP22 (peripheral myelin protein 22)
- NPBWR2 (neuropeptides B and W receptor 2)
- NR3C1 (nuclear receptor subfamily 3 group C member 1)
- C1orf56 (chromosome 1 open reading frame 56)
- CFH (complement factor H)
- HYMAI (hydatidiform mole associated and imprinted)
- HDAC6 (histone deacetylase 6)
- DNAH6 (dynein axonemal heavy chain 6)
- ARHGAP33 (Rho GTPase activating protein 33)
- CD44 (CD44 molecule (IN blood group))
- CYTH1 (cytohesin 1)
- ATP2B3 (ATPase plasma membrane Ca2+ transporting 3)
- AURKA (aurora kinase A)
- ARFGAP1 (ARF GTPase activating protein 1)
- PTPN21 (protein tyrosine phosphatase non-receptor type 21)
- CLCNKB (chloride voltage-gated channel Kb)
- PMPCA (peptidase, mitochondrial processing subunit alpha)
- NRSN2 (neurensin 2)
- BCLAF1 (BCL2 associated transcription factor 1)
- ETF1 (eukaryotic translation termination factor 1)
- NR4A3 (nuclear receptor subfamily 4 group A member 3)
- CDC14B (cell division cycle 14B)
- IGHM (immunoglobulin heavy constant mu)
- PTPRF (protein tyrosine phosphatase receptor type F)
- ODAD2 (outer dynein arm docking complex subunit 2)
- INF2 (inverted formin 2)
- OLFML2B (olfactomedin like 2B)
- TRIM13 (tripartite motif containing 13)
- RPS6 (ribosomal protein S6)
- SHTN1 (shootin 1)
- CBLL1 (Cbl proto-oncogene like 1)
- WASHC3 (WASH complex subunit 3)
- ATP6V0A1 (ATPase H+ transporting V0 subunit a1)
- DHRS12 (dehydrogenase/reductase 12)
- BCL6 (BCL6 transcription repressor)
- CTNNA1 (catenin alpha 1)
- NPRL3 (NPR3 like, GATOR1 complex subunit)
- GAPDH (glyceraldehyde-3-phosphate dehydrogenase)
- COPZ1 (coat protein complex I subunit zeta 1)
- DPM2 (dolichyl-phosphate mannosyltransferase subunit 2, regulatory)
- DGUOK (deoxyguanosine kinase)
- CNTFR (ciliary neurotrophic factor receptor)
- DLEC1 (DLEC1 cilia and flagella associated protein)
- YWHAH-AS1 (YWHAH antisense RNA 1)
- XBP1 (X-box binding protein 1)
- DNAJC22 (DnaJ heat shock protein family (Hsp40) member C22)
- FEN1 (flap structure-specific endonuclease 1)
- UBE2C (ubiquitin conjugating enzyme E2 C)
- CDKN2D (cyclin dependent kinase inhibitor 2D)
- NOP14-AS1 (NOP14 antisense RNA 1)
- EN1 (engrailed homeobox 1)
- ARHGAP35 (Rho GTPase activating protein 35)
- CACNA1I (calcium voltage-gated channel subunit alpha1 I)
- CD84 (CD84 molecule)
- ZNF512B (zinc finger protein 512B)
- RNH1 (ribonuclease/angiogenin inhibitor 1)
- ADCYAP1 (adenylate cyclase activating polypeptide 1)
- ADAMTS7 (ADAM metallopeptidase with thrombospondin type 1 motif 7)
- C6orf62 (chromosome 6 open reading frame 62)
- ATP9A (ATPase phospholipid transporting 9A)
- ATP2B1 (ATPase plasma membrane Ca2+ transporting 1)
- TM4SF1 (transmembrane 4 L six family member 1)
- LAP3 (leucine aminopeptidase 3)
- NRTN (neurturin)
- GNAI3 (G protein subunit alpha i3)
- CHD8 (chromodomain helicase DNA binding protein 8)
- CEACAM6 (CEA cell adhesion molecule 6)
- NR2F6 (nuclear receptor subfamily 2 group F member 6)
- UTP14A (UTP14A small subunit processome component)
- IFT81 (intraflagellar transport 81)
- TGFB2 (transforming growth factor beta 2)
- AP2S1 (adaptor related protein complex 2 subunit sigma 1)
- AHCYL2 (adenosylhomocysteinase like 2)
- BEND5 (BEN domain containing 5)
- EDA (ectodysplasin A)
- FAIM (Fas apoptotic inhibitory molecule)
- CAPN9 (calpain 9)
- CALHM2 (calcium homeostasis modulator family member 2)
- IL27RA (interleukin 27 receptor subunit alpha)
- ZNF148 (zinc finger protein 148)
- TP53BP1 (tumor protein p53 binding protein 1)

Down-regulated or lower (171):
ABCD2, ABCF1, ACTN2, ADAM22, ADAMTS1, ADAMTS2, ADAMTSL3, ADRA2C, AGGF1, AGPAT4, AGRP, AHSP, ALDH3B2, ALKBH1, AMACR, AMDHD2, ANGPTL2, ANKRD10, ANXA5, AOC4P, AQP4, ARHGAP25, ARHGAP44, ARMCX2, ATAD3A,
ATP5F1C, ATP6V1C1, AVPR1A, B3GALNT1, B3GAT3, BHLHE40, BIN3-IT1, BMAL2, BTG3, C11orf24, CA12, CAB39, CALU, CASP10, CASP3, CCND3, CCNT2, CCT8, CD59, CD83, CFLAR, CLDN11, CLPTM1, CMKLR1, CNIH1,
CNTNAP2, COL6A1, COPS7A, CPM, CRIM1, CRISP3, CROCC, CSNK1A1, CTRL, CTSD, CYLD, CYP20A1, CYP27B1, DAP, DDIT4, DDX41, DHRS2, DHRS9, DMAC2L, DNAH3, DNAI1, DNAI2, DNAJA3, DNAJC1, DNAL4,
DNALI1, DOC2B, DPP6, DSG2, DUS2, DYNLT1, EDDM3A, EED, EGFR, EIF2B1, EIF2B2, EIF5, ELAC1, EML3, EPHA3, ERAP1, EVL, FAT1, FCER1G, FCRL2, FHL2, FKBP4, FKBP8, FKSG49, FLAD1,
FLNB, FLOT1, FOXA2, FOXG1, FOXH1, FPR3, FTCD, FUBP3, FUT7, GABBR2, GAD1, GALNT7, GAS7, GFER, GJB1, GJC2, GNAS, GNAT1, GPATCH2, GRIA4, GSK3A, HBS1L, HDC, HDGFL3, HIF1AN,
HLA-B, HOXD10, HROB, HS3ST1, HSD17B11, ICAM1, INPP1, ISOC1, ITGB3BP, JADE2, KHDC4, KIF14, KLHL21, LIPA, MAP2K5, NAXD, NOSIP, NUP93, OGFOD3, PHGDH, PHKG2, PNMA2, PPP1R17, PRC1, PSEN2,
PSMA7, RALA, RFX5, RHOV, RPN1, SESN1, SLC35A1, SMIM2, SQOR, STAT3, STAT5B, SYPL1, TDRD3, TMCO1, TMEM106C, TOMM70, TSPAN3, USP6NL, XPNPEP2, XPO7, YJU2
